wortmannin-1023
Homo sapiens, Enrichr library Old CMAP

Set type: genes differentially expressed after treatment with a drug or compound
Resource: http://www.broadinstitute.org/cmap/

Up-regulated or higher (100):
- MARCHF8
- ABCA7 (ATP binding cassette subfamily A member 7)
- ACAD10 (acyl-CoA dehydrogenase family member 10)
- ACTL8 (actin like 8)
- AKR1C3 (aldo-keto reductase family 1 member C3)
- ALPK1 (alpha kinase 1)
- ARFRP1 (ARF related protein 1)
- ARHGAP35 (Rho GTPase activating protein 35)
- ATF6B (activating transcription factor 6 beta)
- BAHCC1 (BAH domain and coiled-coil containing 1)
- BNIP3L (BCL2 interacting protein 3 like)
- C2orf68 (chromosome 2 open reading frame 68)
- CABIN1 (calcineurin binding protein 1)
- CALCOCO1 (calcium binding and coiled-coil domain 1)
- CALHM2 (calcium homeostasis modulator family member 2)
- CCDC28A (coiled-coil domain containing 28A)
- CCHCR1 (coiled-coil alpha-helical rod protein 1)
- CCNG2 (cyclin G2)
- CDC14B (cell division cycle 14B)
- COL10A1 (collagen type X alpha 1 chain)
- COL3A1 (collagen type III alpha 1 chain)
- COL7A1 (collagen type VII alpha 1 chain)
- COQ8A (coenzyme Q8A)
- CTSF (cathepsin F)
- DEPTOR (DEP domain containing MTOR interacting protein)
- DNAJC28 (DnaJ heat shock protein family (Hsp40) member C28)
- DZANK1 (double zinc ribbon and ankyrin repeat domains 1)
- ELOVL2 (ELOVL fatty acid elongase 2)
- FBXL2 (F-box and leucine rich repeat protein 2)
- FOXN3 (forkhead box N3)
- FZD2 (frizzled class receptor 2)
- GLE1 (GLE1 RNA export mediator)
- GRB7 (growth factor receptor bound protein 7)
- HBP1 (HMG-box transcription factor 1)
- HERC3 (HECT and RLD domain containing E3 ubiquitin protein ligase 3)
- HIPK2 (homeodomain interacting protein kinase 2)
- HSD17B11 (hydroxysteroid 17-beta dehydrogenase 11)
- IRS2 (insulin receptor substrate 2)
- JAG1 (jagged canonical Notch ligand 1)
- KLHL24 (kelch like family member 24)
- LIME1 (Lck interacting transmembrane adaptor 1)
- LRP2 (LDL receptor related protein 2)
- LY6D (lymphocyte antigen 6 family member D)
- MAFF (MAF bZIP transcription factor F)
- MBNL3 (muscleblind like splicing regulator 3)
- MCM3AP (minichromosome maintenance complex component 3 associated protein)
- MINDY1 (MINDY lysine 48 deubiquitinase 1)
- MXD3 (MAX dimerization protein 3)
- MXD4 (MAX dimerization protein 4)
- NBR1 (NBR1 autophagy cargo receptor)
- NDRG1 (N-myc downstream regulated 1)
- NEDD9 (neural precursor cell expressed, developmentally down-regulated 9)
- PALM (paralemmin)
- PBXIP1 (PBX homeobox interacting protein 1)
- PDCD4 (programmed cell death 4)
- PDE4DIP (phosphodiesterase 4D interacting protein)
- PIK3IP1 (phosphoinositide-3-kinase interacting protein 1)
- PINK1 (PTEN induced kinase 1)
- PLIN2 (perilipin 2)
- PLPP3 (phospholipid phosphatase 3)
- PLSCR3 (phospholipid scramblase 3)
- PMS2P2 (PMS1 homolog 2, mismatch repair system component pseudogene 2)
- PNRC1 (proline rich nuclear receptor coactivator 1)
- PPIL2 (peptidylprolyl isomerase like 2)
- PRKAA1 (protein kinase AMP-activated catalytic subunit alpha 1)
- PTP4A3 (protein tyrosine phosphatase 4A3)
- RGS12 (regulator of G protein signaling 12)
- RIN2 (Ras and Rab interactor 2)
- RLN1 (relaxin 1)
- RMND5A (required for meiotic nuclear division 5 homolog A)
- RNF43 (ring finger protein 43)
- RPS6KA5 (ribosomal protein S6 kinase A5)
- RREB1 (ras responsive element binding protein 1)
- RTN2 (reticulon 2)
- SAPCD1 (suppressor APC domain containing 1)
- SH2B1 (SH2B adaptor protein 1)
- SLC25A16 (solute carrier family 25 member 16)
- SLC2A10 (solute carrier family 2 member 10)
- SPSB3 (splA/ryanodine receptor domain and SOCS box containing 3)
- SRCAP (Snf2 related CREBBP activator protein)
- SSBP1 (single stranded DNA binding protein 1)
- STON1 (stonin 1)
- TBC1D17 (TBC1 domain family member 17)
- TMEM212 (transmembrane protein 212)
- TMPRSS4 (transmembrane serine protease 4)
- TMT1A (thiol methyltransferase 1A)
- TNK1 (tyrosine kinase non receptor 1)
- TRAK1 (trafficking kinesin protein 1)
- TRIM2 (tripartite motif containing 2)
- VAMP2 (vesicle associated membrane protein 2)
- VIPR1 (vasoactive intestinal peptide receptor 1)
- WDR59 (WD repeat domain 59)
- WDTC1 (WD and tetratricopeptide repeats 1)
- YPEL1 (yippee like 1)
- YPEL5 (yippee like 5)
- ZFP36L2 (ZFP36 like 2 zinc finger CCCH-type)
- ZNF329 (zinc finger protein 329)
- ZNF350 (zinc finger protein 350)
- ZNF446 (zinc finger protein 446)
- ZNF76 (zinc finger protein 76)

Down-regulated or lower (100):
FICD, TRAPPC14, CCDC86, KCTD20, GALK1, KCTD15, L2HGDH, C12orf43, SLC25A32, FOSL1, SPATA2L, FAM216A, CLIP4, CTPS1, URM1, FKBP5, UTP20, SPRYD7, ELK4, THEM6, ESF1, LYPLA2P1, TAP1, CLEC16A, KMT5A,
PER3, MAP3K6, LPXN, ELOVL4, RBL1, KPNA4, LIG4, MCM10, MFSD11, GTF2I, FUT1, ITGA5, PPM1E, CHAC1, PHLDA2, TRAIP, SLC39A14, MRPL44, FAM50B, TXLNG, SULT2B1, MTMR6, IL15RA, MMP9, AEN,
PAQR3, LRRC61, UBQLN4, UBE2L6, GRTP1, WDR3, ZMYM3, NDUFAF4, MIR22HG, PAK1IP1, PYCR3, ERCC4, ZNF365, FERRY3, PIGH, PALS2, NOP2, XK, ACADSB, MAST3, FAM53B, PLEKHO1, TOR3A, PSPH, RRS1,
P2RY6, ANKEF1, LOC100288387, PUM3, YRDC, NUS1P3, EXOC5, GFOD1, MDM4, TNFRSF12A, NT5C, THOP1, EAF2, MVD, DDX21, ULBP2, HSPA2, MAP3K1, SYT17, TDRD1, SCD5, CISH, SPAG1, METTL1, IFRD1
